Gene list: BRD-A89352139_2-(5-Phenyl-2H-[1,2,4]triazol-3-yl)-3a,4,7,7a-tetrahydro-isoindole-1,3-dione_VCAP_6.0_h_10.0_um
Species: Homo sapiens
Database: Harmonizome dataset LINCS L1000 CMAP Signatures of Differentially Expressed Genes for Small Molecules
Set type: small molecule perturbation
Association: gene-small molecule associations by differential expression of gene following small molecule perturbation
Measurement: gene expression by L1000 assay

Increased expression (16):
TSPAN12 NID2 FAM107A CCND2 ESM1 BEX4 COLEC12 CD93 GJA1 CDC50B MMP9 SCGB1D2 DKK3 1060P11.3 COL6A2 CD200

Decreased expression (17):
AKR1C3, ABHD2, KYNU, KRT14, PRDX1, LUC7L3, AKR1C2, AKR1C1, PPIG, TIMP1, ACSL1, CYP1B1, CA12, MMP7, HOXA5, MTDH, TOP1
